Gene set: GSE147626 3 V 1 GLUTATHIONE HUMAN
Species: Homo sapiens
Database: Enrichr library RummaGEO DrugPerturbations 2025
Study: GSE147626
Set type: genes differentially expressed after treatment with a drug or compound
Resource: https://rummageo.com/

Up-regulated or higher (624):
ABAT, ABHD10, ABLIM1, ACOT11, ACSL5, ADAM19, ADAMTS10, ADAR, ADGRA2, ADGRE2, ADGRL1, ADNP2, ADRA2C, AGO2, AGPAT2, AKAP12, AKR1E2, ALDH2, ALDH7A1, ANKRD10, ANKRD18A, ANKRD33B, ANKRD40, ANO1, ANP32A,
AP1S3, AP3S1, APEX1, APOBEC3F, AQP3, AREG, ARHGAP18, ARHGAP27, ARHGAP42, ARHGEF16, ARRB1, ARSG, ASIC1, ASS1, ATF4, ATP2A3, ATP7B, ATXN1, B4GALNT3, B4GALT5, BAG4, BAIAP2L1, BAZ2A, BCORL1, BDH1,
BMP4, BMP8B, BMS1, BRD2, BSPRY, BST2, BTG2, BTN1A1, BUB1B-PAK6, C1orf198, C1orf210, C1orf226, C1QBP, C1RL, C20orf96, C2CD2L, C2CD3, C6orf136, CABLES1, CACUL1, CAV2, CBFA2T3, CBL, CBX1, CBX2,
CCNB1IP1, CD164L2, CDA, CDCP1, CDK11A, CDKN2B, CDKN2C, CDX2, CENATAC, CENPV, CEP95, CES3, CGN, CHAC1, CHEK2, CHMP4C, CHST15, CIB2, CLCN1, CLDN2, CLDN7, CLNS1A, CMTM7, CNKSR3, CNTN1,
CNTNAP3C, COA7, COL11A2, COL4A4, CPOX, CPZ, CRABP2, CRACD, CREBBP, CREBZF, CSAG3, CSNK2A2, CTAGE8, CTBP2, CTSZ, CYB5B, CYFIP2, CYP24A1, CYP2S1, CYP4F22, CYRIB, DCAF16, DCP1A, DDAH1, DDIT4,
DDN, DDX42, DDX46, DDX6, DDX60L, DEF6, DENND1C, DHRS2, DISP3, DKK1, DLAT, DMKN, DNAJA4, DNMBP, DNMT3B, DOC2A, DOC2B, DOCK9, DRD1, DSC3, DSCAM, DSG2, DSPP, DUSP5, DUSP6,
E2F7, EAF1, ECHDC3, EEF1G, EFNA1, EHD4, EI24, EIF3A, EIF4B, ELF3, EMSY, ENTPD2, ENTREP1, ENTREP2, EPB41, ERBB2, ERBB3, ERRFI1, ESRP1, ETS2, EXD2, EZR, F11R, FAHD2B, FAM117A,
FAM222A, FAM241B, FAT1, FBN3, FBXO41, FCHO1, FGF19, FKBP5, FNBP1L, FOCAD, FOXA1, FOXK1, FRAS1, FUCA1, FUT1, FZR1, GABBR1, GALNT14, GAN, GATAD2B, GBX2, GDPD1, GDPD5, GFY, GKN1,
GLO1, GLUL, GMPR, GNAI1, GPAT2, GPC4, GPR137B, GPRC5A, GRB2, GRB7, GSTO2, H1-0, HAS3, HBE1, HBG2, HDAC5, HEYL, HHEX, HIP1R, HMGB2, HMGB3, HMGN3, HMOX2, HNRNPC, HNRNPH1,
HOXA9, HOXB13, HOXB5, HOXB9, HPCAL4, HR, HSBP1L1, HSP90AB1, HSPA12A, HSPA1B, IFI6, IFIH1, IFIT1, IFITM1, IFITM2, IFT140, IGF2BP2, IGSF3, IGSF9B, IL27RA, INSR, INTS2, IRAG1, ISG15, ITGA6,
ITGAM, ITPRIPL2, JARID2, JCAD, JMJD8, KCNK1, KCNK6, KCNK9, KCNQ2, KDM1A, KDM3B, KDM6B, KHDC1L, KIAA0040, KIAA1958, KIF26A, KITLG, KLF5, KLF9, KLHL23, KLHL9, KLK13, KLK6, KLK8, KLRC4-KLRK1,
KMT2A, KRT13, KRT15, KRTAP3-1, L1CAM, L3MBTL3, LAMC2, LDLRAD3, LEMD1, LGALSL, LHPP, LHX5, LIF, LINGO1, LOXL4, LPAR2, LPAR3, LPIN3, LRBA, LRRC3, LRRK1, LSR, LTA4H, LTBR, LUC7L3,
LYNX1, M1AP, MAGEB2, MAP3K1, MAP3K21, MAP7, MAPK13, MAPK15, MAPT, MARCKSL1, MARVELD3, MAVS, MBNL2, MDC1, MDM4, MED13L, MED17, MELTF, MERTK, MGAT4A, MGRN1, MICB, MID2, MMACHC, MMEL1,
MPHOSPH8, MPP3, MROH6, MRPS21, MRS2, MS4A15, MSH4, MSI1, MSI2, MTAP, MTF2, MUC16, MXI1, MYB, MYH10, MYO5B, MYO5C, MYO6, MYRF, NALF2, NBEAL2, NBPF15, NBPF3, NECTIN1, NEU3,
NFIA, NIPAL1, NIPSNAP1, NKAPD1, NME1-NME2, NOLC1, NOP53, NOXA1, NPC1L1, NUDT15, NUP153, NUP62CL, OAS1, OAS3, OCLN, ODAD2, OGT, OR51B2, OR51B4, OR51I2, OSR2, OVOL1, OXA1L, P2RY2, PABPC1,
PABPN1, PAFAH1B2, PAIP2, PAN3, PARD6G, PARM1, PARP1, PARP4, PATJ, PBX2, PCBD1, PCGF3, PDCD11, PDCD4, PDE4A, PDE4B, PDE9A, PDGFRL, PDHX, PDLIM5, PDPR, PDZD8, PHF3, PHKA2, PHLDA1,
PHLDB2, PHYKPL, PIK3C2B, PLEK2, PLEKHH1, PLPP6, PLS1, PMAIP1, PNRC1, PODXL, POGZ, POTEI, PPARGC1B, PPIE, PPIL1, PPM1D, PPME1, PPP1R9A, PPP3CA, PPT2, PPY, PRAME, PRELID3B, PRIMA1, PRKCD,
PRKCQ, PRKX, PRMT5, PRSS12, PRSS22, PSPC1, PSTPIP2, PTBP3, PTK7, PTMA, PTPRA, PUM1, PYGL, QRICH2, RAB11FIP1, RAB11FIP4, RAB3IP, RALGDS, RASGRP2, RAVER2, RBM15, RBM26, RBMS2, RBP1, REEP1,
RESF1, RET, RHOD, RHOF, RHPN2, RIBC2, RIOK1, RMND5A, RNF43, RNPEP, RNPS1, RPAIN, RPL12, RPL17-C18orf32, RPL26, RPL5, RPRD1A, RPS25, RPS6KA5, RPS6KB1, RSPO4, RTKN, RTN4RL1, SACK1F, SAV1,
SCD, SCN5A, SDHAF3, SEC31B, SEMA3A, SEMA4G, SEPTIN6, SERPINB9, SETD5, SGPL1, SH3RF1, SHISA8, SHROOM3, SINHCAF, SIX4, SLC12A7, SLC17A5, SLC25A21, SLC25A23, SLC25A27, SLC27A2, SLC29A1, SLC35F2, SLC35F3, SLC38A1,
SLC39A6, SLC46A1, SLC7A2, SLX4IP, SMARCC1, SMARCD2, SMPDL3B, SMURF2, SNRPD2, SNRPF, SNX10, SOAT2, SOCS2, SORL1, SOX4, SOX8, SOX9, SP6, SPDYC, SPINT1, SPRY4, SRPK1, SRSF8, SSH1, ST6GAL1,
STK35, STMN3, STOX1, SUPT16H, SUSD2, SYK, SYT7, SYTL3, TACC2, TAF15, TAF4B, TBC1D30, TBC1D8, TC2N, TCF7L2, TCN1, TDRD6, TEAD3, TELO2, TERF2, TES, TESC, TET3, TFAP2A, TFCP2L1,
TFDP2, TGIF1, THAP12, TIAM1, TM7SF2, TMEM125, TNIK, TNRC6B, TOB1, TOM1L1, TP53INP1, TPM2, TPRG1L, TRA2A, TRAK1, TRIB1, TRIB3, TRIM15, TRIM25, TRIM26, TRPM2, TSPYL2, TSTD1, TTC39A, TTLL3,
TTYH2, UBE2I, UBE2N, UBE2O, UBR5, UNC13D, USH1C, USP28, USP32, VANGL2, VDR, VPS4B, VSNL1, WNT9A, WRAP73, WRNIP1, WTAP, XPO5, XRN2, YBX3, ZBTB10, ZBTB39, ZCCHC12, ZCCHC2, ZCCHC3,
ZDHHC11, ZFAND1, ZIC2, ZNF121, ZNF138, ZNF185, ZNF280A, ZNF318, ZNF33B, ZNF343, ZNF443, ZNF516, ZNF518B, ZNF544, ZNF562, ZNF609, ZNF618, ZNF652, ZNF680, ZNF692, ZNF704, ZNF711, ZNHIT6, ZSCAN32

Down-regulated or lower (1270):
AAR2, ABCA1, ABCE1, ABHD2, ABR, ACLY, ACP7, ACSL1, ACSL4, ACSM5, ACSS3, ACTA2, ACTN1, ACTR3, ACVR1, ADAM8, ADAM9, ADAMTS1, ADAMTS12, ADAMTS3, ADAMTS5, ADAMTSL1, ADAT1, ADGRG1, ADGRL2,
ADI1, ADPGK, ADRA1B, AFF3, AGA, AGGF1, AGTR1, AHCYL1, AHNAK, AHNAK2, AHSA1, AIDA, AIG1, AK4, AKAP6, AKT1, AKT3, ALAD, ALCAM, ALDH1L2, ALDH3B1, AMIGO2, AMMECR1, ANK1, ANK2,
ANKH, ANKIB1, ANKRD13A, ANKRD44, ANLN, ANO10, ANTXR2, ANXA1, ANXA2, ANXA5, AOPEP, AP2M1, AP5M1, APBB1IP, APLP2, APOL6, APP, APPL2, AQP9, AREL1, ARF4, ARFGAP3, ARHGAP22, ARHGAP28, ARHGAP31,
ARHGAP35, ARHGAP9, ARHGEF28, ARHGEF6, ARL4C, ARL6, ARL6IP5, ARL8B, ARMC9, ARMCX1, ARMCX2, ARMH4, ARPC2, ARPC3, ARPIN-AP3S2, ARRDC4, ARSI, ARSJ, ARSL, ARV1, ASAH1, ASPH, ASXL1, ATG2B, ATOH8,
ATP10D, ATP1A4, ATP2B4, ATP5PO, ATP6AP2, ATP6V0D1, ATP6V0E2, ATP6V1B2, ATP6V1D, ATRAID, AURKA, AXL, B4GALT1, B4GALT6, B4GAT1, BABAM1, BACE1, BACE2, BCHE, BCL2L13, BEND6, BHLHE41, BID, BIRC2, BMAL2,
BMERB1, BMP2, BNIP3, BNIP3L, BOLA2-SMG1P6, BPGM, BRMS1L, C10orf90, C11orf24, C11orf68, C12orf75, C14orf132, C1D, C1GALT1, C1orf21, C1orf94, C1QTNF1, C1R, C3, C5, C5orf15, C6orf120, CA12, CALD1, CALM1,
CALU, CAMK2N2, CAND1, CAP1, CAPN2, CAPN5, CAPZA1, CAPZB, CARD6, CARS2, CAV1, CAVIN1, CBR3, CC2D2A, CCDC107, CCDC136, CCDC149, CCDC178, CCDC50, CCDC88A, CCL2, CCM2, CCN2, CCNB2, CCNY,
CCPG1, CCRL2, CD164, CD2, CD276, CD59, CD70, CD99L2, CDC42BPA, CDCA8, CDH13, CDKN3, CDYL2, CEMIP, CENPI, CENPK, CENPN, CEP128, CEP15, CEP250, CEP55, CEP89, CERCAM, CFB, CFH,
CFI, CFL2, CGGBP1, CH25H, CHCHD3, CHD9, CHPF2, CHPT1, CHST10, CHST3, CHSY1, CIITA, CKAP4, CKLF, CLCF1, CLIC4, CLMP, CLVS2, CNIH1, CNIH2, CNRIP1, COL4A6, COL5A2, COL8A1, COMMD7,
COMMD9, COPA, COPRS, COPS7A, COPS8, CORO1C, COTL1, COX7B, CPA4, CPEB1, CPEB2, CPEB4, CPSF2, CPT1C, CREB3L4, CRIM1, CRK, CRMP1, CRTAP, CRYBG1, CRYZ, CSF1, CSF1R, CSGALNACT2, CSMD2,
CSRNP3, CSRP1, CSTB, CSTF2T, CTNNAL1, CTPS1, CTSA, CTSB, CTSC, CTSD, CTSK, CTSL, CTSO, CUL4B, CXXC5, CYB5A, CYBRD1, CYP1B1, CYP2U1, CYREN, CYRIA, CYTH4, DAB2, DBI, DCBLD1,
DCBLD2, DCLK1, DDR2, DDX24, DDX27, DENND4A, DENND5A, DERL2, DESI2, DGKG, DGKI, DHX34, DLX1, DLX5, DNAJC13, DNAJC15, DNM1, DNPEP, DOCK11, DOK1, DPEP3, DPF3, DPH3, DPP4, DPY19L3,
DPYSL3, DRC9, DRGX, DSN1, DTNA, DUS4L-BCAP29, DUSP12, DUSP3, DUT, DYNC1H1, DYNC1I2, DYNLL1, DYRK3, E2F1, EBF2, ECM1, EDA2R, EDEM2, EEIG2, EFCAB11, EFEMP2, EFHC1, EFHC2, EFNB2, EHD3,
EID1, EIF5, ELAPOR1, ELL2, ELOA, ELOC, ELOVL1, EMC3, EML1, EMP1, ENAH, ENG, ENO2, ENOX2, ENPP1, ENPP2, EPAS1, EPDR1, EPHA3, EPHA5, EPHB2, EPN2, ERAP2, ERGIC1, ERGIC3,
ERLIN1, ERLIN2, ESYT1, ESYT2, ETS1, ETV1, EVC, EXO5, EXOC1, EXOC4, EXOG, EXT1, EXTL2, F2R, F8, F8A2, F8A3, FADD, FAH, FAM111B, FAM114A1, FAM120A, FAM120C, FAM13B, FAM20C,
FAM219A, FAM234A, FAM32A, FAM3A, FAR2, FASTK, FAT4, FBXL7, FBXO17, FBXO32, FCF1, FERMT2, FERMT3, FGD1, FGF1, FGFR1, FHAD1, FHOD1, FIBIN, FIBP, FKBP10, FKBP15, FKBP7, FKBP9, FLNA,
FLNC, FMN1, FMNL3, FNDC3B, FOSL2, FOXL1, FOXM1, FOXP1, FPR1, FRMD4A, FRMPD4, FSTL1, FUCA2, FUNDC2, FUT8, FUZ, FYN, FZD1, G0S2, GABRA3, GALNS, GALNT10, GALNT15, GALNT5, GALNT9,
GAP43, GAPDH, GASK1B, GATB, GBA1, GBE1, GBP2, GCNT1, GCNT2, GDI2, GET1, GFPT2, GGT7, GINM1, GLB1, GLIPR1, GLIS3, GLRX3, GMFB, GMNN, GNB4, GNG12, GNS, GOLIM4, GOPC,
GPAT3, GPD1L, GPN1, GPNMB, GPR107, GPR137, GPR68, GPX8, GRB10, GREM1, GSDME, GSPT2, GTF2H1, GTF2H5, GTSE1, GUCD1, GUCY1A1, GUCY1B1, GXYLT2, H2AC4, H6PD, HADH, HCN2, HDAC9, HDLBP,
HDX, HEG1, HERC4, HEXB, HGSNAT, HIGD1A, HIP1, HJURP, HLA-DPA1, HLA-DQB2, HLA-DRA, HLA-DRB1, HLA-DRB3, HM13, HMCN1, HMGN5, HMOX1, HNRNPUL2, HOMER2, HPCAL1, HPS3, HSD17B10, HSPA13, HSPA2, HSPB8,
HYCC1, IAH1, IDH1, IDH2, IDS, IFI44, IFI44L, IFITM10, IFRD1, IFRD2, IFT52, IFT57, IGF2R, IGFBP1, IGFBP6, IL10RB, IL13RA1, IL1R1, IL36B, IL6ST, IL7R, ILK, INF2, INKA2, INSIG1,
INSYN2B, IP6K1, IPO13, IPO8, IRAK1, ITGA10, ITGA3, ITGA4, ITGA5, ITGA7, ITGAV, ITGB1, ITGB1BP1, ITGB3, ITGBL1, ITM2C, ITPR1, JAK1, JAM2, JKAMP, KARS1, KAT2B, KCNQ3, KCTD10, KCTD12,
KCTD16, KCTD7, KIAA0319L, KIAA1217, KIAA1549, KIF13B, KIF20A, KIF20B, KIF3B, KIF3C, KIF5C, KIF7, KIRREL1, KLC1, KLF12, KLF7, KLHDC10, KLHL13, KLHL5, KPNA4, KRT78, KTN1, KY, L3HYPDH, LAMA4,
LAMB1, LAMC1, LAMP1, LAMP2, LAPTM4A, LAYN, LDB2, LDHA, LEF1, LEPROT, LGALS1, LGALS12, LGR4, LHFPL2, LHFPL6, LHX8, LIFR, LIMA1, LIMK1, LIMS1, LMBRD2, LMO2, LMO7, LNPK, LNX1,
LOX, LOXL2, LOXL3, LPIN2, LPXN, LRCH2, LRFN5, LRIG1, LRP11, LRP1B, LRRC34, LRRN3, LTBP1, LTBP3, LUM, LYST, M6PR, MACF1, MAGED1, MAGED2, MAGEH1, MALSU1, MAN1A1, MAN1B1, MAN2A1,
MANBAL, MAP1B, MAP3K20, MAP4K4, MAP6, MAP9, MAPDA, MAPKAP1, MAPKAPK3, MAPRE1, MAPRE2, MAPRE3, MARCKS, MATN2, MBOAT2, MBTPS2, MCC, MCFD2, MCTP1, MDFIC, MDGA1, MECOM, MEGF10, MEIS2, MEMO1,
MESD, MEST, METAP1, METAP2, METTL9, MFSD1, MGLL, MICAL2, MICALL1, MILR1, MLH1, MLH3, MLLT11, MLPH, MMP1, MMP14, MOK, MORF4L2, MOXD1, MPC2, MPRIP, MPV17, MPZL1, MRAS, MRC2,
MRGPRF, MRPL17, MRPL37, MRPS11, MRPS33, MRPS6, MSANTD3, MSH3, MSN, MTCL2, MTFR1L, MTHFD1, MTMR9, MTPN, MTX1, MTX2, MXRA7, MYH9, MYL12A, MYL6, MYLK, MYO10, MYO1B, MYO1E, MYO5A,
NALF1, NAMPT, NAPSA, NAV1, NAV2, NBAS, NBR1, NCAM1, NCEH1, NCKAP1, NCOR1, NCS1, NDST1, NDUFB1, NDUFS8, NEDD4, NEDD8, NEGR1, NEK6, NEK7, NES, NETO2, NF1, NFASC, NIBAN1,
NIBAN2, NIPSNAP3A, NLGN1, NLRC5, NMNAT2, NOMO1, NOTCH2, NPC1, NPTN, NPTXR, NR3C1, NRBF2, NREP, NRG1, NRIP1, NRIP3, NRP1, NRP2, NSMAF, NT5DC2, NT5E, NUCKS1, NUDT11, NUMB, NUP205,
NXPE3, OBSL1, OLFML2B, ORAI2, ORMDL1, OSBPL10, OST4, OXCT1, P2RY1, P3H1, P4HA1, PADI2, PADI3, PAG1, PALM2AKAP2, PALS1, PAPPA, PAPSS2, PAQR3, PARVA, PARVB, PBX3, PCDH17, PCDH18, PCDH9,
PCDHB12, PCDHB6, PCNX1, PCNX4, PCOLCE, PCOLCE2, PCSK1, PCYOX1, PCYT1B, PDCD1LG2, PDE4D, PDE4DIP, PDE5A, PDGFC, PDGFRA, PDPK1, PDZD11, PEG10, PER3, PEX19, PEX3, PFDN1, PFN2, PGM1, PHF14,
PHF20, PHLDA3, PHTF1, PI4KB, PIGH, PIGK, PIGS, PIGX, PITRM1, PKIA, PKNOX1, PLAAT1, PLAG1, PLAU, PLAUR, PLCE1, PLCG1, PLEKHA2, PLEKHA3, PLEKHO1, PLIN4, PLOD2, PLPP3, PLPPR2, PLPPR4,
PLS3, PLTP, PLXDC1, PLXNA2, PNKD, PNMA1, POFUT1, POGLUT2, POGLUT3, POLA2, POLDIP2, POPDC1, POT1, PPFIA4, PPP1R3C, PPP1R7, PPP2R5C, PPP3CC, PPP4R3B, PPT1, PRADC1, PREPL, PREX1, PRICKLE2, PRKAA2,
PRKAG2, PRKAR2A, PRKCA, PRKD1, PRKD3, PRMT6, PRNP, PRSS23, PRUNE2, PRXL2A, PSD3, PSENEN, PSMC2, PSMD1, PSMD7, PSMG1, PTCHD4, PTDSS1, PTGES, PTGFR, PTGFRN, PTN, PTPDC1, PTPN14, PTPN21,
PTPRD, PTPRJ, PTPRK, PTPRM, PTPRN2, PTX3, PXK, QKI, RAB11FIP5, RAB13, RAB14, RAB22A, RAB23, RAB27A, RAB27B, RAB28, RAB2A, RAB31, RAB33B, RAB5IF, RAC2, RAI1, RAI14, RAP1B, RAP2A,
RAPH1, RASA3, RASAL2, RASD2, RASEF, RASSF8, RBL1, RBL2, RBMS1, RBPJ, RCN1, RDH11, RECQL, REEP5, RFX8, RGS17, RGS3, RHOC, RHOQ, RIC8A, RNASEH1, RND3, RNF135, RNF14, RNF144A,
RNF145, RNF157, RNF175, RNF181, RNF24, RORA, RPL26L1, RPN1, RPN2, RPS6KA3, RRAD, RRAGC, RTCA, RTL3, RTN3, RTN4, RUSC2, S100A10, S100A11, S100A3, S1PR3, SACK1D, SAMD11, SAMD4A, SANBR,
SAP30, SAR1B, SARAF, SASH1, SCARA3, SCARB2, SCFD2, SCGB1D1, SCN3A, SDC1, SDC2, SDCBP, SEC22B, SEC24C, SEC24D, SEC31A, SEC61A1, SEL1L, SELENOT, SEMA3C, SEMA4B, SEMA5A, SEMA7A, SERINC1, SERINC3,
SERINC5, SERPINB8, SERPINE1, SERPINE2, SETBP1, SGCB, SGCE, SGMS1, SGPP1, SH2B3, SH3BGRL, SH3BP4, SH3PXD2A, SH3RF2, SHC3, SIPA1L1, SIPA1L2, SKIC3, SKIL, SLC10A3, SLC1A1, SLC1A3, SLC25A13, SLC25A44, SLC26A2,
SLC2A3, SLC30A1, SLC35A5, SLC35B2, SLC35B4, SLC35E3, SLC35E4, SLC35F5, SLC35H1, SLC38A6, SLC39A1, SLC39A13, SLC39A8, SLC43A3, SLC4A7, SLC4A8, SLC6A15, SLC9A7, SLC9A8, SLC9D1, SLCO3A1, SLFN5, SLTM, SMAD9, SMAP1,
SMARCA2, SMIM30, SMPD1, SMYD2, SNURF, SNX24, SNX7, SOAT1, SOCS5, SORBS2, SOS1, SOX5, SP140, SPAG4, SPAG5, SPARC, SPART, SPATS2L, SPCS1, SPDL1, SPIRE1, SPOCD1, SPRY2, SPTBN1, SPTLC3,
SRD5A1, SRD5A3, SRPX, SRPX2, SRR, SSBP1, SSR2, SSR3, ST3GAL3, ST3GAL4, STAC, STAMBPL1, STAT5B, STEAP1, STEAP3, STK17A, STK17B, STK40, STMP1, STRADB, STRIP2, STX1A, STXBP5, SUCLG1, SUCLG2,
SUMF1, SUMO2, SURF4, SV2A, SVIL, SYNC, SYNE1, SYNGAP1, SYNJ2, SYNPO, SYT12, SYTL2, TAC4, TACC1, TAF13, TAF9B, TAGLN2, TANGO2, TARBP1, TASOR, TBC1D5, TBPL1, TBX18, TCEAL1, TCEAL4,
TCEAL8, TCEAL9, TCF12, TCF19, TCIM, TCIRG1, TCN2, TCTA, TDO2, TDP1, TENM3, TEX261, TFPI, TGFB1I1, TGFB3, TGFBR2, TGM2, TGOLN2, THAP11, THBS1, THBS2, THBS3, THSD4, TIMM17B, TIMM9,
TIMP1, TIMP3, TINF2, TJP2, TK2, TLE4, TLN2, TM7SF3, TM9SF1, TM9SF2, TM9SF4, TMBIM4, TMED10, TMED3, TMEM100, TMEM106C, TMEM164, TMEM165, TMEM237, TMEM245, TMEM250, TMEM255A, TMEM26, TMEM273, TMEM47,
TMEM50A, TMEM71, TMEM74, TMPRSS15, TMTC1, TMX4, TNFAIP6, TNFRSF10D, TNFRSF1B, TNFRSF21, TNFRSF9, TNPO3, TOGARAM1, TOMM34, TOP2A, TOR1B, TOX4, TPCN1, TPD52L2, TPM1, TPM3, TRABD2A, TRAK2, TRAM1L1, TRAM2,
TRAPPC11, TRIM16, TRIM22, TRIM44, TRIO, TRIP12, TRIP13, TRMT2B, TRPC4, TSHZ3, TSPAN4, TTC8, TTL, TTPAL, TUBA1A, TUBA4A, TUBB3, TUBB6, TUBGCP2, TUBGCP5, TWSG1, TXLNA, TXNDC15, TXNDC9, TXNIP,
UAP1L1, UBA7, UBE2E3, UBE2H, UBE2L6, UBR7, UFM1, UGGT1, UGT2B4, UGT8, UPP1, UROD, UROS, USP14, USP4, UTRN, VAC14, VAMP3, VANGL1, VAPB, VAT1L, VCAN, VCL, VCP, VEGFA,
VEGFC, VEPH1, VKORC1, VLDLR, VPS25, VPS35L, VSTM4, VTI1B, WARS1, WASHC2A, WASHC3, WDFY3, WDR1, WIPF1, WLS, WNT5A, WNT7B, WSB2, WWC3, WWOX, XPOT, XXYLT1, XYLT1, YIF1A, YKT6,
YPEL5, YWHAQ, ZBTB18, ZBTB38, ZC3H6, ZC3H7A, ZC4H2, ZDHHC13, ZDHHC9, ZEB1, ZFYVE1, ZFYVE26, ZHX1, ZHX3, ZIC4, ZMAT3, ZMPSTE24, ZMYND11, ZNF385D, ZZEF1
